# Cancer research organized applications modeling, PMC5415201 (Table3)

Organism: Homo sapiens
Source: Enrichr library Table Mining of CRISPR Studies
Set type: hits from tables of published CRISPR screens

Genes (9):
CDKN1C, SHCBP1, KMT2C, ERBB2, STK11, CDK19, PTCH1, PRRT2, CTBP1

Study: PMC5415201
